Tamibarotene
Homo sapiens, Enrichr library Proteomics Drug Atlas 2023

Set type: proteins whose abundance changes after treatment with a compound
Resource: https://www.nature.com/articles/s41587-022-01539-0

Up-regulated or higher (142):
- AGFG2 (ArfGAP with FG repeats 2)
- SLC25A39 (solute carrier family 25 member 39)
- YBX1 (Y-box binding protein 1)
- ATP9B (ATPase phospholipid transporting 9B)
- SMAD3 (SMAD family member 3)
- MDK (midkine)
- DUSP5 (dual specificity phosphatase 5)
- IGFBP6 (insulin like growth factor binding protein 6)
- FOXC1 (forkhead box C1)
- TINAGL1 (tubulointerstitial nephritis antigen like 1)
- PPIA (peptidylprolyl isomerase A)
- PLXNA3 (plexin A3)
- ZNRF1 (zinc and ring finger 1)
- SERF2 (small EDRK-rich factor 2)
- ZNF724 (zinc finger protein 724)
- PUDP (pseudouridine 5'-phosphatase)
- TTLL4 (tubulin tyrosine ligase like 4)
- ENO1 (enolase 1)
- HMGCR (3-hydroxy-3-methylglutaryl-CoA reductase)
- CASP4 (caspase 4)
- LINGO1 (leucine rich repeat and Ig domain containing 1)
- MYH7 (myosin heavy chain 7)
- PDSS1 (decaprenyl diphosphate synthase subunit 1)
- MCC (MCC regulator of Wnt signaling pathway)
- PTGES (prostaglandin E synthase)
- KLK6 (kallikrein related peptidase 6)
- SNX25 (sorting nexin 25)
- ANGPTL4 (angiopoietin like 4)
- PLEKHA7 (pleckstrin homology domain containing A7)
- H1-3 (H1.3 linker histone, cluster member)
- ENO3 (enolase 3)
- PRDX4 (peroxiredoxin 4)
- GNPAT (glyceronephosphate O-acyltransferase)
- SLC19A2 (solute carrier family 19 member 2)
- HMGCS1 (3-hydroxy-3-methylglutaryl-CoA synthase 1)
- NDUFS6 (NADH:ubiquinone oxidoreductase subunit S6)
- RAD51B (RAD51 paralog B)
- SMIM26 (small integral membrane protein 26)
- APOBEC3B (apolipoprotein B mRNA editing enzyme catalytic subunit 3B)
- LTBP1 (latent transforming growth factor beta binding protein 1)
- GLCCI1 (glucocorticoid induced 1)
- KLF3 (KLF transcription factor 3)
- ITFG2 (integrin alpha FG-GAP repeat containing 2)
- OGG1 (8-oxoguanine DNA glycosylase)
- HOXB9 (homeobox B9)
- PFKFB4 (6-phosphofructo-2-kinase/fructose-2,6-biphosphatase 4)
- HERC6 (HECT and RLD domain containing E3 ubiquitin protein ligase family member 6)
- PKLR (pyruvate kinase L/R)
- MSMO1 (methylsterol monooxygenase 1)
- FAU (FAU ubiquitin like and ribosomal protein S30 fusion)
- CRTC1 (CREB regulated transcription coactivator 1)
- SQLE (squalene epoxidase)
- IL17RB (interleukin 17 receptor B)
- ZNF224 (zinc finger protein 224)
- RPS19 (ribosomal protein S19)
- CYP24A1 (cytochrome P450 family 24 subfamily A member 1)
- IL6ST (interleukin 6 cytokine family signal transducer)
- SEMA4B (semaphorin 4B)
- MAPKAPK5 (MAPK activated protein kinase 5)
- EHF (ETS homologous factor)
- HAS3 (hyaluronan synthase 3)
- LARP6 (La ribonucleoprotein 6, translational regulator)
- RPS9 (ribosomal protein S9)
- ADAM19 (ADAM metallopeptidase domain 19)
- H1-4 (H1.4 linker histone, cluster member)
- VDR (vitamin D receptor)
- NDUFA2 (NADH:ubiquinone oxidoreductase subunit A2)
- RPL21 (ribosomal protein L21)
- SKIL (SKI like proto-oncogene)
- SPTBN4 (spectrin beta, non-erythrocytic 4)
- TJAP1 (tight junction associated protein 1)
- TMEM131L (transmembrane 131 like)
- FADD (Fas associated via death domain)
- ZNF503 (zinc finger protein 503)
- TMEM177 (transmembrane protein 177)
- CCDC28A (coiled-coil domain containing 28A)
- RPL34 (ribosomal protein L34)
- PHLPP1 (PH domain and leucine rich repeat protein phosphatase 1)
- RFFL (ring finger and FYVE like domain containing E3 ubiquitin protein ligase)
- MINDY2 (MINDY lysine 48 deubiquitinase 2)
- WNT10B (Wnt family member 10B)
- KDM3A (lysine demethylase 3A)
- ZNF776 (zinc finger protein 776)
- DHRS3 (dehydrogenase/reductase 3)
- MAP7D3 (MAP7 domain containing 3)
- GRHL1 (grainyhead like transcription factor 1)
- COA6 (cytochrome c oxidase assembly factor 6)
- CEP63 (centrosomal protein 63)
- TIAM1 (TIAM Rac1 associated GEF 1)
- VSIR (V-set immunoregulatory receptor)
- DNAH6 (dynein axonemal heavy chain 6)
- ATP9A (ATPase phospholipid transporting 9A)
- ZNF827 (zinc finger protein 827)
- ZNF16 (zinc finger protein 16)
- TRIM2 (tripartite motif containing 2)
- PRELID3B (PRELI domain containing 3B)
- MACC1 (MET transcriptional regulator MACC1)
- SLC39A4 (solute carrier family 39 member 4)
- SMAD1 (SMAD family member 1)
- GLI4 (GLI family zinc finger 4)
- ISCA2 (iron-sulfur cluster assembly 2)
- LIN7A (lin-7 cell polarity scaffold A)
- NDUFAB1 (NADH:ubiquinone oxidoreductase subunit AB1)
- RGN (regucalcin)
- SIVA1 (SIVA1 apoptosis inducing factor)
- WSB1 (WD repeat and SOCS box containing 1)
- SCNN1A (sodium channel epithelial 1 subunit alpha)
- SIRAL1 (SIR2 antiphage like 1)
- LRRC8B (leucine rich repeat containing 8 VRAC subunit B)
- MAGEF1 (MAGE family member F1)
- RPS20 (ribosomal protein S20)
- ACTB (actin beta)
- COA5 (cytochrome c oxidase assembly factor 5)
- RASSF3 (Ras association domain family member 3)
- ENTR1 (endosome associated trafficking regulator 1)
- LTBP3 (latent transforming growth factor beta binding protein 3)
- SRF (serum response factor)
- AP1S2 (adaptor related protein complex 1 subunit sigma 2)
- CNTNAP4 (contactin associated protein family member 4)
- WARS2 (tryptophanyl tRNA synthetase 2, mitochondrial)
- ELF3 (E74 like ETS transcription factor 3)
- LIPH (lipase H)
- PMF1 (polyamine modulated factor 1)
- GNA12 (G protein subunit alpha 12)
- SNRPD1 (small nuclear ribonucleoprotein D1 polypeptide)
- ALG3 (ALG3 alpha-1,3- mannosyltransferase)
- CBX3 (chromobox 3)
- FDFT1 (farnesyl-diphosphate farnesyltransferase 1)
- TMEM14C (transmembrane protein 14C)
- RPL18A (ribosomal protein L18a)
- RPL28 (ribosomal protein L28)
- SCD (stearoyl-CoA desaturase)
- CARD10 (caspase recruitment domain family member 10)
- MT1X (metallothionein 1X)
- H1-2 (H1.2 linker histone, cluster member)
- PSEN2 (presenilin 2)
- COX19 (cytochrome c oxidase assembly factor COX19)
- AKAP6 (A-kinase anchoring protein 6)
- MEX3C (mex-3 RNA binding family member C)
- PRDX1 (peroxiredoxin 1)
- EPB41L1 (erythrocyte membrane protein band 4.1 like 1)
- TPM1 (tropomyosin 1)

Down-regulated or lower (147):
ABCC10 ABCD1 ACSM3 ALDH1A1 ALDH1L2 ALPK3 ANKRD10 AREG ATP6V0C ATXN7 AXL AZGP1 B3GALNT2 BMP4 BOK BORCS6 CCDC66 CDKN1A CNEP1R1 CORO2B CRABP2 CYP1A1 DEDD DEDD2 DIP2C
DMAC2L DNAH12 DNAH8 DOLK DOLPP1 DUSP4 EEPD1 ERBB4 FAM219A FBXL2 FBXO31 FEZ2 FNTB FTH1 FTL GALNT5 GAS2L3 GAS6 GHITM GPATCH2 GPATCH3 HBA1 HEBP2 HECW1 HRH1
IFITM3 IGSF8 IL27RA IRAK2 JUNB KDELR3 KIFC3 LAMA3 LAMB3 LRP10 LTN1 MAFF MARCKS MCL1 MED28 METTL26 MOSPD3 MPV17L2 MYH3 MYL3 NAB2 NABP2 NEB NIN NLRP1
NMNAT3 NR2F2 NR4A2 NT5E PBX3 PDP2 PHACTR2 PHF1 PIP PKHD1L1 PLA2G6 PLEC PLEK PLEKHA6 PLEKHB1 PLEKHG5 PPFIBP1 PPP1R14C PRDM4 PSMD4 PTBP1 PTMS PTPN21 PTTG1IP RAB6D
RABAC1 RASA4 RFNG RFX2 RGL3 RNF146 RPGR S100A14 SARDH SAYSD1 SCARB2 SDF2 SEPSECS SERPINE1 SETD5 SGCB SH3TC2 SHFL SLC25A16 SLC2A3 SLC38A2 SLC41A2 SLC61A1 SLC7A2 SYN2
SYNPO TAF9B TBC1D13 TDG TFAP2A TGFB1 THBS2 TMEM94 TNS2 TRIM9 USP27X VAMP8 VCPKMT VPS37A VWDE WNT16 WWC2 XTBD1 ZC3HAV1 ZNF561 ZNF646 ZNF672
